Gene set: CPC014 MCF7 6H-BRD-U86922168-10.0
Species: Homo sapiens
Database: Enrichr library LINCS L1000 Chem Pert
Set type: genes differentially expressed after treatment with a drug or compound
Resource: https://clue.io/

Up-regulated or higher (56):
AQP1, SH3BP5, CYP3A7, AMDHD2, ABLIM1, CDC20, JPT2, CCDC59, CRBN, UTP14A, CTRL, HEMK1, CHD8, CD8B, HNF4G, ZP2, CAPN10, SORBS3, CA14, SYK, LAP3, TBC1D1, ART1, FRY, CYTH1,
TAF1A, DYRK2, HDAC6, FOXF1, POLR1C, CHKB, CLDN7, GLP2R, AGK, BCLAF1, PNP, TGFB2, ZNF839, H2BC4, RAD51C, BAG4, CCND2, ZNRF4, PTMA, FGF5, EIF4E, PTK2B, DHRS7, CARMIL1, CACNG5,
C1orf54, ATP2B3, CACYBP, ARID1A, AP2S1, GPR107

Down-regulated or lower (34):
ANO10 EFCAB11 RNMT CAPN6 CHST3 CBX8 ADAMTS8 AOX1 KAZALD1 SMC4 EID1 GNPAT FEZ2 DUSP4 CNOT6 COPB2 EZR ADRA1A CAPG AGGF1 CD3G TSPAN4 ARMH3 ACAA1 KERA
PIK3R3 CNOT4 EPAS1 CPOX GPR85 WASHC3 TAPBPL CTNNAL1 PSG3
